# paclitaxel rattus norvegicus gpl890 gse5337 chdir

Organism: Rattus norvegicus
Source: Enrichr library Drug Perturbations from GEO 2014
Set type: genes differentially expressed after treatment with a drug or compound
Resource: http://www.ncbi.nlm.nih.gov/geo/

Up-regulated or higher (148):
- Xcr1 (X-C motif chemokine receptor 1)
- LOC400099
- Lztr1 (leucine zipper like post translational regulator 1)
- Cdk11b (cyclin-dependent kinase 11B)
- Fgf4 (fibroblast growth factor 4)
- CYP4F11
- Epb41l1 (erythrocyte membrane protein band 4.1-like 1)
- Atxn10 (ataxin 10)
- 4921528O07RIK
- Rps6ka4 (ribosomal protein S6 kinase A4)
- Tbcel (tubulin folding cofactor E-like)
- Sertad1 (SERTA domain containing 1)
- Omd (osteomodulin)
- Arl4d (ARF like GTPase 4D)
- Fabp4 (fatty acid binding protein 4)
- Bag2 (BAG cochaperone 2)
- Ssu72 (SSU72 homolog, RNA polymerase II CTD phosphatase)
- YFJS
- OS02G0601700
- Afdn (afadin, adherens junction formation factor)
- C2cd2 (C2 calcium-dependent domain containing 2)
- MGC99813
- Emp2 (epithelial membrane protein 2)
- Ncs1 (neuronal calcium sensor 1)
- Cnot2 (CCR4-NOT transcription complex, subunit 2)
- OS03G0833200
- Tmem70 (transmembrane protein 70)
- ACCB2
- Ccl22 (C-C motif chemokine ligand 22)
- Tpp2 (tripeptidyl peptidase 2)
- Immt (inner membrane mitochondrial protein)
- Sfrp2 (secreted frizzled-related protein 2)
- OS08G0338200
- OS08G0484400
- Eef1a2 (eukaryotic translation elongation factor 1 alpha 2)
- Slc2a9 (solute carrier family 2 member 9)
- KRTAP19-9B
- Rrp12 (ribosomal RNA processing 12)
- Ccdc86 (coiled-coil domain containing 86)
- Muc5b (mucin 5B, oligomeric mucus/gel-forming)
- Eps15 (epidermal growth factor receptor pathway substrate 15)
- Ss18 (SS18 subunit of BAF chromatin remodeling complex)
- G3bp2 (G3BP stress granule assembly factor 2)
- Zfand6 (zinc finger AN1-type containing 6)
- Ripk2 (receptor-interacting serine-threonine kinase 2)
- Rpl18a (ribosomal protein L18A)
- SLL0818
- Hmgcr (3-hydroxy-3-methylglutaryl-CoA reductase)
- Spon1 (spondin 1)
- Sdc2 (syndecan 2)
- Defal1 (defensin alpha-like 1)
- CG4050
- Abca14 (ATP-binding cassette, subfamily A (ABC1), member 14)
- LOC158402
- AN8929.2
- Acvr2b (activin A receptor type 2B)
- Slc5a1 (solute carrier family 5 member 1)
- Bok (BCL2 family apoptosis regulator BOK)
- 3110082D06RIK
- Plk1 (polo-like kinase 1)
- LP_1424
- Kifc3 (kinesin family member C3)
- DUXAP8
- Sh3gl3 (SH3 domain containing GRB2 like 3, endophilin A3)
- Dido1 (death inducer-obliterator 1)
- Trmu (tRNA mitochondrial 2-thiouridylase)
- Stx1b (syntaxin 1B)
- THRV
- Lipe (lipase E, hormone sensitive type)
- Egln1 (egl-9 family hypoxia-inducible factor 1)
- Cartpt (CART prepropeptide)
- Chl1 (cell adhesion molecule L1-like)
- Lpcat4 (lysophosphatidylcholine acyltransferase 4)
- Mmp9 (matrix metallopeptidase 9)
- Pwwp2b (PWWP domain containing 2B)
- Cenpa (centromere protein A)
- Aqp8 (aquaporin 8)
- Gorasp1 (golgi reassembly stacking protein 1)
- Dr1 (down-regulator of transcription 1)
- 4933404M02RIK
- Cd226 (CD226 molecule)
- OS06G0600700
- CG9411
- Pgap2 (post-GPI attachment to proteins 2)
- CPS3D
- OS01G0287600
- 2810405J04RIK
- STY2120
- 4930505K14RIK
- Gdap2 (ganglioside-induced differentiation-associated-protein 2)
- Eya3 (EYA transcriptional coactivator and phosphatase 3)
- Dcstamp (dendrocyte expressed seven transmembrane protein)
- HCG_1815491
- CYP2B9
- Fras1 (Fraser extracellular matrix complex subunit 1)
- Sypl2 (synaptophysin-like 2)
- Defb3 (beta-defensin 3)
- Mid1ip1 (MID1 interacting protein 1)
- 2900037B21RIK
- Cpeb2 (cytoplasmic polyadenylation element binding protein 2)
- Ankrd27 (ankyrin repeat domain 27)
- Galnt16 (polypeptide N-acetylgalactosaminyltransferase 16)
- Lancl2 (LanC like glutathione S-transferase 2)
- Wdr48 (WD repeat domain 48)
- Gnb4 (G protein subunit beta 4)
- C8ORF33
- Nkd1 (NKD inhibitor of WNT signaling pathway 1)
- Fam81a (family with sequence similarity 81, member A)
- Rmdn1 (regulator of microtubule dynamics 1)
- Gfap (glial fibrillary acidic protein)
- Dusp7 (dual specificity phosphatase 7)
- Eif3a (eukaryotic translation initiation factor 3, subunit A)
- Ilf2 (interleukin enhancer binding factor 2)
- Slc26a6 (solute carrier family 26 member 6)
- C8ORF41
- Etfa (electron transfer flavoprotein subunit alpha)
- St6gal2 (ST6 beta-galactoside alpha-2,6-sialyltransferase 2)
- OS06G0705400
- IFNA7
- Pabpc1 (poly(A) binding protein, cytoplasmic 1)
- OS10G0138600
- Srgap1 (SLIT-ROBO Rho GTPase activating protein 1)
- Kyat1 (kynurenine aminotransferase 1)
- Tnpo3 (transportin 3)
- Wnt11 (Wnt family member 11)
- Ergic2 (ERGIC and golgi 2)
- Nudt18 (nudix hydrolase 18)
- Gfod1 (Gfo/Idh/MocA-like oxidoreductase domain containing 1)
- Gzmf (granzyme F)
- Zbtb18 (zinc finger and BTB domain containing 18)
- C1ORF218
- Pdk2 (pyruvate dehydrogenase kinase 2)
- ENSMUSG00000073019
- Bag6 (BAG cochaperone 6)
- AMPE
- Klk15 (kallikrein-related peptidase 15)
- Jag1 (jagged canonical Notch ligand 1)
- Or10c1 (olfactory receptor family 10 subfamily C member 1)
- OS02G0312700
- Hpx (hemopexin)
- Th (tyrosine hydroxylase)
- Uqcrc1 (ubiquinol-cytochrome c reductase core protein 1)
- Xrcc3 (X-ray repair cross complementing 3)
- Wdr59 (WD repeat domain 59)
- Pkia (cAMP-dependent protein kinase inhibitor alpha)
- Mrpl2 (mitochondrial ribosomal protein L2)
- CG32262
- Dop1b (DOP1 leucine zipper like protein B)

Down-regulated or lower (222):
FRR Sfxn1 PCDH19_PREDICTED Tsen34 Zfp800 Tars1 RLUA-2 Noc3l Lgals4 Dzip1l Casp9 OS01G0837300 Ccl7 ACCB Patj Tnfrsf8 Ube2v1 Sort1 LP_2447 IGHM Stx16 D3UCLA1 Pdzk1ip1 POLR2J2 Pcdh9
Scn2b Trappc1 Ust Tifab AB124611 Arhgap45 D1ERTD799E Vav3 Clic6 Tceal8 Arpc5 Atp10b Ssrp1 Scarb2 Wdr77 Hmgn2-ps3 Pigy Ier2 Spcs3 Tmem106b Pgpep1 OLFR75-PS1 Lrp2bp Gsr Stx18
NPY6R Mogat2 1700022I11RIK Urm1 GM10199 Polg Tet1 Slc43a3 Ripply3 YHHW Trpm5 Slc14a1 Nr4a2 Arhgap17 Snx4 Nr3c2 Cd44 Zfx Rnf157 Ctsd Panx1 Mpp4 Mcpt9 CG2577 JHEDUP
H6pd LOC220906 Dhx34 MGC4172 ZNF41-PS Dpt Wdr41 OS03G0238600 Dnajc17 Cct8 Ldhc Ttc3 Nus1 Ube2r2 Ephx1 Gtf2a1 Duoxa1 Tstd1 Asip Fgf18 Rfwd3 Mapda 1110002N22RIK VMN1R225 Ereg
Tmem163 STY4845 Atraid Pmvk Extl3 HO2 Gata6 Scn1b Epha7 CG5169 Fbxw7 Cdc14b Col5a2 DER1 Nr2c2 Ttc9c Spag9 Gucy1a1 Taok1 St3gal6 BC023814 Arhgap19 Hs1bp3 Sdc1 Entpd1
Pbrm1 Ddx3y Agps 6820408C15RIK Evi2b 1700048P04RIK Alg9 Filip1 Zfp334 SELA Gar1 Prr4 Nhsl1 Rabif Neurog2 Gpsm2 Ndufa8 H1f6 AN6182.2 1700011C11RIK GSDMA2 OS01G0958100 Ggnbp2 Ryk Nrap
Ms4a7 VMN2R-PS14 Tgfa Tmem131 Slc39a14 AU015263 Dscaml1 Tubg1 Cavin1 Higd1b Lcn1 A930024E05RIK BC005537 Ammecr1l Ppfibp1 Ppat Hnrnpu Nsun7 KIAA1128 Ubox5 Sell Msh2 0610040A22RIK Ptpn21 4932442E05RIK
Fastkd1 Clint1 Ncr1 Wdr35 Get4 Nell2 Kctd19 Wdr74 Foxk1 NMO Marchf4 Eln Ptpa Dock1 Cx3cl1 Mras Adcy3 Dapp1 Slc18a2 B3galt6 Ctsa Aph1a Slit3 Kera Tbk1
Slc9a6 Eef2k MODC D630014O11RIK Galnt17 Bnip2 Clns1a Mnda Gtf3c6 1600014C23RIK 5033423O07RIK Rpusd2 C9ORF142 Ciao2b PHACS Rnf24 Ndufa9 LOC401320 6030426L16RIK YFVGP1 Tpm1 G6pd

Study: GSE5337
